# Doxycycline (monohydrate)_H4

Organism: Homo sapiens
Source: Harmonizome dataset Tahoe Therapeutics Tahoe 100M Perturbation Atlas
Set type: drug perturbation
Association: gene-drug perturbation associations by differential expression of gene following drug perturbation
Measurement: gene expression by RNA-seq

Doxycycline (monohydrate) perturbation in H4 cell line (Tahoe Therapeutics)

Increased expression (100):
- CXCL8 (C-X-C motif chemokine ligand 8)
- HSP90AB1 (heat shock protein 90 alpha family class B member 1)
- FNDC3B (fibronectin type III domain containing 3B)
- FTL (ferritin light chain)
- NDRG1 (N-myc downstream regulated 1)
- STC1 (stanniocalcin 1)
- AKAP12 (A-kinase anchoring protein 12)
- ATP13A3 (ATPase 13A3)
- NAMPT (nicotinamide phosphoribosyltransferase)
- DGKD (diacylglycerol kinase delta)
- IGF2BP3 (insulin like growth factor 2 mRNA binding protein 3)
- COG5 (component of oligomeric golgi complex 5)
- ELL2 (elongation factor for RNA polymerase II 2)
- CEMIP (cell migration inducing hyaluronidase 1)
- GOLGA4 (golgin A4)
- P4HA1 (prolyl 4-hydroxylase subunit alpha 1)
- INHBA (inhibin subunit beta A)
- ANTXR2 (ANTXR cell adhesion molecule 2)
- PTPN12 (protein tyrosine phosphatase non-receptor type 12)
- HELZ (helicase with zinc finger)
- EGFR (epidermal growth factor receptor)
- ANKRD11 (ankyrin repeat domain 11)
- ANKRD17 (ankyrin repeat domain 17)
- SMAD3 (SMAD family member 3)
- NPM1 (nucleophosmin 1)
- ERRFI1 (ERBB receptor feedback inhibitor 1)
- ZFAND3 (zinc finger AN1-type containing 3)
- RARS1 (arginyl-tRNA synthetase 1)
- CLTC (clathrin heavy chain)
- FTH1 (ferritin heavy chain 1)
- BIRC6 (baculoviral IAP repeat containing 6)
- HSPA9 (heat shock protein family A (Hsp70) member 9)
- MSN (moesin)
- RNF216 (ring finger protein 216)
- SNX13 (sorting nexin 13)
- HUWE1 (HECT, UBA and WWE domain containing E3 ubiquitin protein ligase 1)
- SAMD4A (sterile alpha motif domain containing 4A)
- SETD5 (SET domain containing 5)
- PABPC1 (poly(A) binding protein cytoplasmic 1)
- MICAL2 (microtubule associated monooxygenase, calponin and LIM domain containing 2)
- TNIP1 (TNFAIP3 interacting protein 1)
- SRP54 (signal recognition particle 54)
- LRRC49 (leucine rich repeat containing 49)
- EEF2 (eukaryotic translation elongation factor 2)
- GLIS3 (GLIS family zinc finger 3)
- KMT2E (lysine methyltransferase 2E (inactive))
- GPR107 (G protein-coupled receptor 107)
- CADM1 (cell adhesion molecule 1)
- UBA6 (ubiquitin like modifier activating enzyme 6)
- FAM13A (family with sequence similarity 13 member A)
- SUCO (SUN domain containing ossification factor)
- METTL15 (methyltransferase 15, mitochondrial 12S rRNA N4-cytidine)
- ZNF841 (zinc finger protein 841)
- PRRC1 (proline rich coiled-coil 1)
- LCORL (ligand dependent nuclear receptor corepressor like)
- RAB6A (RAB6A, member RAS oncogene family)
- PHLDA1 (pleckstrin homology like domain family A member 1)
- PALM2AKAP2 (PALM2 and AKAP2 fusion)
- HSPA8 (heat shock protein family A (Hsp70) member 8)
- RB1CC1 (RB1 inducible coiled-coil 1)
- SEC23A (SEC23 homolog A, COPII component)
- MKLN1 (muskelin 1)
- GARS1 (glycyl-tRNA synthetase 1)
- TAF1D (TATA-box binding protein associated factor, RNA polymerase I subunit D)
- DDIT4 (DNA damage inducible transcript 4)
- ANXA5 (annexin A5)
- RTN4 (reticulon 4)
- COPB1 (coat protein complex I subunit beta 1)
- ZNF292 (zinc finger protein 292)
- EIF4G2 (eukaryotic translation initiation factor 4 gamma 2)
- ITGA2 (integrin subunit alpha 2)
- TXNIP (thioredoxin interacting protein)
- TMEM39A (transmembrane protein 39A)
- ZNF160 (zinc finger protein 160)
- FAM219A (family with sequence similarity 219 member A)
- NCKAP1 (NCK associated protein 1)
- TPM3 (tropomyosin 3)
- ETNK1 (ethanolamine kinase 1)
- GCC2 (GRIP and coiled-coil domain containing 2)
- TMEM41B (transmembrane protein 41B)
- TNFRSF10B (TNF receptor superfamily member 10b)
- AVL9 (AVL9 cell migration associated)
- RNMT (RNA guanine-7 methyltransferase)
- TMED7 (transmembrane p24 trafficking protein 7)
- TFG (trafficking from ER to golgi regulator)
- PRPF8 (pre-mRNA processing factor 8)
- ARHGAP21 (Rho GTPase activating protein 21)
- KLF7 (KLF transcription factor 7)
- PSME4 (proteasome activator subunit 4)
- RICTOR (RPTOR independent companion of MTOR complex 2)
- OGA (O-GlcNAcase)
- PIKFYVE (phosphoinositide kinase, FYVE-type zinc finger containing)
- RLF (RLF zinc finger)
- ADAM9 (ADAM metallopeptidase domain 9)
- MON2 (MON2 regulator of endosome-to-Golgi trafficking)
- GSK3B (glycogen synthase kinase 3 beta)
- HSPD1 (heat shock protein family D (Hsp60) member 1)
- URI1 (URI1 prefoldin like chaperone)
- HIF1A (hypoxia inducible factor 1 subunit alpha)
- SPRED2 (sprouty related EVH1 domain containing 2)

Decreased expression (100):
IGFBP3, ZC3HAV1, GAPDH, GRB10, PDE4D, FN1, NALF1, HLA-B, TMSB10, VIM, SEMA3A, IGFBP5, PLOD2, TPT1, SDK1, NLGN1, TIMP3, B2M, DDX60, DST, TGFBI, ZSWIM6, PRSS23, PSD3, RIGI,
IFIT3, SEMA5A, COL6A3, HLA-A, HSP90B1, CD55, AGAP1, VCL, NAALADL2, IFIT2, FUS, PTPRD, AHNAK, KCNQ5, SAMD9, IGF2, INTS6, KDM4B, DHRSX, FSTL1, EXT1, GLCCI1, GNB1, ASPH, IQCJ-SCHIP1,
COL5A1, IFIH1, CD44, CDH12, ZNF804A, PTPRG, PARP14, RSAD2, DGKI, OASL, LRRC23, FBXO11, NAV1, SERPINE2, ACTG1, TENM3, FBXL7, RPS13, SQSTM1, KYNU, ZBTB20, P4HA2, WWOX, S100A10, RPL31,
AEBP2, PTMA, EHBP1, PXDN, RABGEF1, TPTE, SOX5, LRRFIP1, SP100, HYCC1, SEPTIN9, DIAPH2, WARS1, TIMP1, RAD51B, PGK1, CEP128, TENT5A, RRM2, HIP1, ZNFX1, HLA-C, PPIB, CEP112, GFPT1
